Organism: Rattus norvegicus
Source: Enrichr library DrugMatrix
Set type: genes differentially expressed in rat or human cells and tissues after a compound
Resource: https://ntp.niehs.nih.gov/drugmatrix/

Up-regulated or higher (305):
Abcb6, Abhd14a, Acaa1b, Acads, Acadvl, Acly, Acp2, Acsm2, Acss2, Add3, Adnp, Adora3, Agpat1, Akr1a1, Akr7a3, Alad, Aldh16a1, Amigo3, Anapc5, Anpep, Ap2m1, Apoe, Arpin, Asic3, Aspg,
Atg101, Atp13a1, Atp1b1, Atp5f1a, Atp5f1d, Atp6v0b, Atp6v0e2, Babam1, Bach1, Banf1, Bcr, Bnip3l, Bola1, Bsg, C13h1orf115, C7h8orf82, Calml4, Capn15, Cavin3, Cd74, Cdipt, Chkb, Cib1, Cisd2, Cisd3,
Cln6, Clpp, Cnppd1, Cog2, Comtd1, Cope, Cops4, Cops6, Copz1, Cotl1, Cox19, Crat, Ctdsp1, Ctsf, Ctsl, Cuta, Dao, Dapk1, Ddx24, Decr1, Dhrs1, Diaph1, Dis3l, Dnajc15, Dnlz,
Dnpep, Dohh, Dpp7, Dus1l, Dusp2, Dync1li2, Echdc2, Eef1b2, Eef2, Eif2s1, Eif3g, Eif5, Ephx2, Erp29, Espn, Exosc4, Exosc5, Ezr, Fahd2a, Fam20c, Fbxw5, Fcgrt, Fkbp5, Flna, Folr1,
Fuca1, Fuom, Fxyd2, Gadd45gip1, Gbe1, Gchfr, Gda, Ggh, Glb1, Glod5, Glul, Gng13, Gnmt, Gpr21, Grhpr, Gss, Gsta2, Gstp1, Gstt3, Haao, Hadh, Hccs, Hddc2, Hexa, Hmga2,
Hrg, Hspa8, Hspbp1, Ibsp, Inhbe, Ip6k1, Itpa, Kcna2, Khk, Kifap3, Klf9, Lamp1, Laptm4b, Ldhd, Lgals3bp, Lman1, Lman2l, LOC682217, Macrod1, Man2c1, Manbal, Map2k5, Mbd3, Med1, Med25,
Mif, Mmp2, Mmp9, Mpp1, Mpst, Mrpl16, Mrpl28, Mrpl30, Mrps11, Mrps35, Mrps5, Msrb1, Mvd, Mvk, Nat8f3, Naxd, Naxe, Ndufa10l1, Ndufa5, Ndufb8, Ndufs7, Nlgn2, Nme2, Nme3, Nomo1,
Nop53, Nptxr, Nr1h3, Nr1h4, Ntmt1, Nudt16l1, Odc1, Oplah, Osgin1, Pabir1, Park7, Pbld1, Pcbp4, Pdrg1, Pecr, Pfdn1, Pgcka1, Pitpnb, Pkig, Pklr, Pkp2, Plbd2, Plcg1, Plpp3, Pmpca,
Pmvk, Polr2i, Popdc2, Ppfia4, Ppp1ca, Ppp1r1a, Prelid1, Proc, Prodh2, Prph, Prss8, Prxl2b, Psmb10, Psmb3, Psmb4, Psmc2, Psmc4, Psmd3, Psmd4, Psme1, Ptgds, Pth2r, PTHR1, Ptprj, Puf60,
Pxmp2, Rab11fip5, Rabl6, Rarres2, Rbp1, Ren, RGD1563521, RGD1564906, Rin2, Rnaset2, Rnf19a, Rpl12, Rps11, Rps15, Rrp7a, RT1-DMb, S100a16, Sae1, Sars1, Sat2, Scnm1, Sdhb, Sert1, Sertad1, Sgta,
Slc17a5, Slc19a1, Slc22a1, Slc22a12, Slc22a18, Slc22a2, Slc25a25, Slc25a45, Slc6a18, Slc6a2, Slc6a8, Smad5, Son, St3gal6, Stard10, Stx5, Tacr1, Tagln2, Taldo1, Tcea3, Tff3, Tgm2, Thap3, Timm13, Tmem134,
Tmem147, Tmem176a, Tmem256, Tmem38a, Tnfsf12, Tns1, Tob2, Trak1, Trappc1, Trappc6a, Tsc22d4, Tst, Ttc1, Tubb4b, U2af1l4, Uap1l1, Ubxn6, Umod, Unc45a, Uqcc2, Urod, Use1, Usp2, Vps51, Wfdc2,
Xylb, Yipf1, Ythdf1, Zeb1, Zfp219

Down-regulated or lower (295):
Zfp36l1, Rraga, C1h11orf58, Bcap31, Cd63, Pnrc1, Aspa, Nlrp6, Defb1, Auh, Nedd4, Tmed7, Mccc1, Pah, Rpl6, Igfbp5, Acaa2, Bri3, Sec23b, Tsc22d1, Cnn3, Dek, Slc37a4, Golga7, Ldhb,
Hipk1, Snx3, Itm2c, Cdh1, Eif4a1, Sypl1, Echs1, Cs, Ppp1cb, Kgd4, Ndufb11, Me1, Eci3, Rpl10, Cept1, Cltrn, Myh9, Tgoln2, Cyp4a8, Stradb, Fbxw11, Phb2, Nid2, Cyb5a, Sec11a,
Ndufv2, Dab2ip, Hmgb1, Hnrnpf, Uso1, Fth1, Fahd1, Rbbp7, Slc3a1, Acox1, Sdcbp, Ces1c, Galnt11, Cpq, Ppfibp1, Enpep, Pole4, Dio1, Atp6ap2, Csrp1, Cmpk1, Tpt1, Sult1c2a, Chpt1, Slc31a2,
Ube2b, Gclc, Tspan3, Ak3, Aadat, Ppp2ca, Lamp2, Ndfip1, Uqcrc2, Tmem14c, Lmbrd1, Mal2, Dstn, Pdk2, Nit2, Acadm, Atp5mc1, Cox7b, Kdelr2, Gpx3, Snx2, Atp5mc3, Arf4, Acy1, Spag9,
Pcbp1, Dusp7, Osbpl9, Rack1, Txndc12, Cryab, Timm23, Spp1, Cp, Psph, Pyroxd2, Cpeb4, Atp6v1a, Pnp, Fbxl5, Ran, Col4a5, Pnrc2, Bzw1, Pttg1ip, RGD1565889, Ppp2r1b, Ywhah, Bkgd, Ankrd13c,
Hprt1, Sod1, Cdc50a, RT1-Da, Aldh6a1, Cdo1, Tmed2, Dars1, Tceal9, Mrpl53, Wsb2, Selenof, Chmp5, Mpc1, Smim7, Nudt7, Zfp36l2, Mtch2, Mat2b, Cycs, LOC685548, S100a4, G0s2, Psma6, Ivns1abp,
Pgk1, Slc38a2, Bola3, Sub1, Egf, Mrpl17, Rab29, Cyp2e1, P4hb, Hao2, Hspa5, Rfk, Sephs2, Lactb2, Degs1, Mcee, Fbp1, Hadhb, Rab11b, Sccpdh, Sdhd, Rab11a, Wdr13, Bckdk, Mgst1,
Fmo3, Pum2, Fh, Akr1b1, Plekhb2, Manba, Gatm, Psma1, Adi1, Txn1, Rps20, Npm1, Calb1, Srsf5, Slc27a2, Serp1, Slco1a1, Map4k3, G6pc1, Selenop, Atp5po, Acta2, Dnaja2, Cox5a, Lyz2,
Atp5mc2, Polr2g, Srsf11, Kiaa1191, Gnpnat1, Canx, Coa5, Camk2n1, Ybx1, Hsbp1, Pck1, Vps29, Atp1b3, Prdx1, Tram1, Sptbn1, Anxa5, Anp32e, Ccni, Pgam1, Slc25a3, Ostf1, Comt, Etnk1, Agxt2,
Rpl23, Pgrmc1, Dhtkd1, Tmlhe, Ctsh, Sostdc1, Atp5pb, Tpm4, Ldhal1, Vdac2, Vdac3, Ndrg1, Retsat, Copa, Rheb, Fmc1, Gdi2, Nek7, Tmbim6, Rnf5, Cltc, Hnrnpk, Hnmt, Rida, Dusp3,
Nnt, Stmn1, Epcam, Mrfap1, Marchf6, Spp2, Cdc42, Snx6, Btbd1, Copg1, Fbln5, Ccdc47, Uba2, Cth, Rpl39, Calm2, Plpbp, Ugp2, Rpsa, LOC103690178, Iah1, Dcn, Smpd1, Pdia3, Picalm,
Cstb, Hibadh, Abhd14b, Adss2, Ldha, Suclg1, Ptcd3, Gclm, Rbm39, Wls, Tfrc, Hspe1, Cisd1, Nudt4, Anxa1, Ppp1cc, Slc25a30, Hp1bp3, Lrp2, Tm9sf2

Set: Amprenavir-600 mg/kg in CMC-Rat-Kidney-1d
